# K562 ENMD-2076 10NM 24H

Organism: Homo sapiens
Source: Enrichr library Sciplex Drug Perturbation Signatures 2025
Set type: genes differentially expressed after treatment with a drug or compound
Resource: https://jaspar.elixir.no/

Up-regulated or higher (500):
TMC6, BRAF, NSD2, PRKN, GON4L, SLC20A1, RPSA, RAB6A, ARFGEF2, FBXO42, VPS13C, ITGAV, NSD3, HNRNPC, ECD, SEC24B, ATXN2L, FAM193B, LUC7L3, USP4, PIGL, ZNF248, ANKS1A, OLA1, SATB2,
GCLM, KHDRBS1, JADE1, TRIM37, TMEM165, LPGAT1, ACVR1, KRT8, HM13, STAT3, SOD2, RAPGEF1, MACC1, RAPGEF2, FNBP4, LARP4B, RORA, BAZ2B, DIDO1, SERTAD2, HS3ST3A1, P4HA1, SON, NF1, KIF2A,
CHD6, UIMC1, ZNF644, SLC2A13, TRIM27, FER, MBNL1, ASCC2, LNX1, UPF3B, RAI14, MRPL42, HBG2, CD99L2, HPCAL1, TAC4, EIF5, ATAD2, CSPP1, COPG1, BTAF1, HSDL2, USP49, PCNT, ACTR2,
ARL15, ATAD2B, GRB2, CCT8, UBE2H, VPS13D, CAB39, USP15, CLTC, PIP5K1C, ARMC8, SH3BP5, SNTB2, LONP1, MACO1, TNPO1, ATM, ATP6V0A1, RFX2, WAPL, HDAC2, MYSM1, PICALM, GNAQ, AGO2,
RERE, CCDC32, VAPB, STIM2, UBAP2, EXPH5, SREK1, STX12, EIF3A, RAD51AP1, TTBK2, GOSR1, ZFP36L2, OSBPL9, LRCH3, GPD2, MARCHF8, SLC25A16, SCG3, ICE1, ERC2, GAPVD1, TANC2, MCU, TMEM135,
BPTF, STX16, PLIN2, ZKSCAN1, KDM5B, COLGALT1, WDR44, SPG7, BSDC1, INTS9, ARID1A, APLP2, TRAM2, SLC38A9, SINHCAF, CMC4, PEAK1, SLC25A36, LDLR, ATP5F1E, SELENOI, FCHSD2, GFPT1, PRPF40B, ANK1,
RPS3, COPA, FBXW11, RSPH3, ATF5, YAF2, DYNC1H1, CDK6, ZCCHC7, RPL11, FOSL1, ZFR, AMN1, DNPEP, PRKCB, SOCS4, NFE2L2, IARS1, YY1, POFUT4, FAM219A, NARS2, ASXL1, UQCRH, CLCN3,
BRCC3, SIRAL1, TGFB1, ZNF106, CCNY, KIF13A, GOLIM4, SENP6, PTGES2, IDH1, PLCD1, STEAP1B, CBX5, RSF1, MACF1, CAPZB, ST7L, FKBP5, CDC42, SERGEF, ARID3A, PHF21A, NCAM2, MEGF9, PDSS2,
TRIM33, EPC1, ANXA2, PRIM2, NGLY1, WAC, TM9SF3, RC3H2, PPP6R3, KLHDC3, MYO9A, TOGARAM1, YJU2B, MFN2, GIT2, CLSPN, GNPDA1, TAF3, LIN52, ADGRB3, PPP1R12B, NCOA6, ORAI2, SMC6, RNF24,
PSMD5, KIF21A, LCMT1, CD55, PLAA, ERO1B, DDX56, FBXO11, DNM2, ZZZ3, STAU2, MTDH, PCSK6, RALA, NEDD4L, DENND4A, FBXL13, QKI, ABCC1, PACS1, DYRK1A, ABL2, SAMSN1, KMT2E, CDK13,
PIGB, TOR1AIP2, SORT1, SPTA1, SLC6A6, KEL, MTF2, TNIP1, XRN1, LSM14A, VEPH1, HBE1, SLC39A6, RPS23, MYO1D, HMGXB3, SMG1, ZMYND8, FANCI, EPB41, MAML2, ATXN2, TMEM65, ARRB1, NFE2L1,
UHMK1, MTOR, PAXBP1, SRGAP2, NLRP1, BRIP1, COPG2, CASS4, TBC1D22A, CREBRF, RPS6KA3, STK40, WASL, MARCHF3, WSB1, FAM13A, ZNF804B, ZMYM4, ITSN1, TTC28, KMT2C, RAB3GAP1, VPS54, KSR1, PLEKHA2,
CEP350, USP20, PTK2, SCAND3, PXK, EHD1, CD53, EIF4G3, FASN, N4BP2L2, ITGB1, GAB2, RICTOR, ZEB2, PSMA7, DNAJB6, RYR1, SECISBP2L, LRSAM1, UXS1, LRIF1, CMIP, CLOCK, CDC42SE1, SPAG9,
VPS53, TRPC4AP, LEPROT, TNFRSF10B, DOCK8, LYN, SMARCC2, TTC27, CAND1, FUT8, PAXIP1, HS2ST1, RBM17, RPS6, CLASP1, SRPK1, ANXA7, ADNP, CNOT1, DCAF6, DHRS3, NQO2, EZH1, ASCC3, TNRC6A,
MLXIP, TUBGCP4, HERC4, ASH1L, BRD4, SPATS2, ARHGAP18, ETV1, CD63, CANX, KCNK1, XRRA1, PRRC2C, SAP30BP, NFIA, PRKAR2B, GPBP1L1, PROC, GBE1, PMPCA, ZC3H13, NR6A1, ARID4B, PARD3B, RHBDD1,
BTBD9, TXNDC12, PNISR, TACC1, WASF2, FGF13, GATAD2B, TBC1D5, ANAPC5, PIP5K1B, EP300, CLINT1, CORO1B, SPIRE1, SLC25A37, EGFL7, CAPN2, SRPK2, RUSC2, CMTR1, NCOA1, NEMF, CELF1, ZFP36L1, ETFA,
PHF20, GDNF, ADGRE5, MEIS1, RCOR1, GOLPH3L, GALE, DIP2B, MMP12, HADHB, SLC35F2, ATP5PB, RAD51B, NUDT19, LMAN1, PPM1F, EEF1A1, ARHGAP6, GABRG3, KIF13B, RAB8B, CCDC88A, ERBIN, TXNRD1, RSRP1,
TNRC6B, SHTN1, CCDC47, GMEB1, EEF2, SYNJ2, SSR1, ITGA5, CDK19, EPAS1, CNOT4, IGF2BP2, RARS2, PIP4K2A, FRYL, ABHD17B, PTPRJ, PHIP, SIPA1L1, TPST2, MAD1L1, XPO7, DSCAM, TTC3, SPIDR,
MFGE8, LARP1, AHI1, MYO18B, AVL9, UBR3, DOCK11, P2RX1, GLG1, SPG11, VCP, PUS7, ADAMTS6, GATA1, DMTF1, PEX26, ADAMTS3, OSBPL3, SGPL1, G3BP2, ATP2B1, CFLAR, CHD9, TENT4A, DMD,
ZDHHC14, EIF3H, KATNIP, RPL32, TBCA, ZFAND6, SGO2, ACTG1, KRT18, LMTK2, AP2B1, MAP3K5, DENND5B, MAN2A1, HNRNPUL1, SASH1, PPIH, FNBP1, TMEM120B, TRAP1, DST, BFAR, NCOA3, NBR1, WDTC1

Down-regulated or lower (498):
RPTOR, CTCFL, ACBD6, SF3A3, MTCH2, NMU, DFFA, FBXW7, PDPR, BMAL2, YTHDF3, MFSD11, RHOT1, POLA1, MAN1A1, MTFR1, KCTD20, NFAT5, PHB1, EPRS1, NUMB, RPS8, R3HDM1, RPS14, ATF7IP2,
UBA2, VPS13B, CDC42SE2, SBNO1, COA7, SETD5, GPBP1, SGMS1, LLGL2, RAB3GAP2, UQCC1, KCTD3, PTPRB, MKLN1, GTF2H1, PHACTR4, NDC1, MUSK, CRPPA, SRP72, PPP3CA, RCSD1, ASF1B, YWHAE, NFIB,
FAM13B, CBFA2T2, MAGT1, JMJD1C, CHD7, ZC3H15, VCL, H2AZ2, SORBS1, VAPA, ZNF33A, SRMS, P4HB, KAZN, MYO19, MCAM, GFOD1, EFTUD2, NOL9, CEP295, ATG7, CHD4, CRADD, GAPDH, CRKL,
ABCC5, NDC80, RAB40C, CTBP2, TBCK, DEK, TPI1, TMEM158, ANKRD17, CLIC1, BAZ1A, VARS1, MAP7, IPO7, EYA3, MSI2, ADCY7, PPP3CC, NPC1, CCDC88C, TNRC18, USP24, MED15, PITX1, TOP2A,
TBC1D23, TMBIM6, SMCHD1, PAFAH1B1, PCMTD1, GGNBP2, KLHDC10, ATP5F1B, CD2AP, BTBD7, HSPH1, RNF168, PIAS1, G3BP1, MDC1, VPS35L, GLUL, CCAR1, HIRA, ETV6, PFKL, RAB11FIP1, DCAF7, ALDH1A2, RBL1,
KDM1A, PSEN1, ENO1, KDELR1, TFCP2, RPL4, LTBP4, PIF1, PRC1, PLCB1, RNF4, RELN, MVD, TRNT1, TMEM69, SKP1, RIPOR3, BTBD1, SPTBN2, LMNB1, AHNAK, RPLP1, LRP12, ANKRD28, NDUFV3,
CKAP5, SMPD4, ECPAS, PNPT1, MAPK8IP3, ENOX2, MTREX, TBC1D15, ZNF638, RAB27A, DGCR8, HSPD1, CNOT10, DNMT3B, ELP6, ARTN, NSD1, GPC5, CCNF, HERC2, LRP8, SKI, GSE1, KANSL1, EHBP1L1,
SARS2, GOLGA2, MAPKAP1, EXT2, LRRC61, ARID1B, RHOH, ASPM, LOC112694756, ASH2L, NRDC, ST3GAL3, TRPM7, HUWE1, TPM3, COX7A2, HDAC8, FLNA, ZNF518A, FDFT1, ORC4, ATP2A2, SCAF8, FAF1, INTS6L,
PPP6C, KRI1, OSBPL8, PRKAR2A, CDC45, GLB1, HLCS, USP37, TNIK, SUPT16H, KRIT1, ANTXR2, SQLE, ITFG2, ARB2A, WDR70, GALNT11, KDM3B, BRCA1, SMARCC1, ANKRD26, CEP152, ZNF654, RANBP2, TAF15,
NUP98, PLEKHH2, ARID2, AFF4, ATXN10, L2HGDH, VWA8, IDI1, EIF1, ACBD3, SLC25A1, ATP5MJ, CDYL, TELO2, RBBP4, APOE, SLC25A33, STAT5B, DHX9, IMMT, ESYT1, PSME4, KCTD11, KLHL22, RTL10,
ABCC4, GALNT2, ARL8B, CBX3, KIF20B, AK1, MANF, E2F3, ANP32A, DAAM1, DCTN4, CLYBL, CUL2, GPHN, PDE4D, KDM4B, DIS3L2, FHIT, TUT7, DYNC2I1, GOLGA4, PHB2, SCAF11, NUSAP1, POLR1B,
INCENP, PPIP5K2, WWOX, PLCL1, POLR3G, PDSS1, RPL15, SCLT1, EIF2B3, HSP90AA1, CDC73, YPEL1, MAPK6, KNL1, VEZT, ZFPM2, AHCYL1, MRPL13, DHX15, API5, SACK1H, SMARCA4, USP9X, PDS5A, RNPS1,
GNL3, ACTN4, MCFD2, NCOA4, SCD, RPL27A, ACSL3, MTIF2, FAM222B, MSH3, MCM4, GLYR1, CLTCL1, FAM168B, GRAMD1A, RABEPK, CTSB, EZH2, LIN9, GNB1, KDM4C, TMEM87A, PPP1R9B, CNKSR3, GNGT1,
LRBA, NPM1, SH2B3, DSTYK, ACAP2, ZNF429, KLHL23, CLASP2, MYO3B, PCDH9, TRAK1, PITPNA, MAPK8, OIP5, PRKCA, MAPK1, TTI2, HMMR, HSP90B1, CD81, ACTR3, EIF5B, DCHS2, SPPL3, KLHL18,
TTF2, TAF1, RAD18, DNAJC9, RPL28, FBXO46, BRK1, CDC27, SAE1, TRA2A, CTNNB1, FAU, TNKS, SUMF1, PTPRS, NSA2, WARS2, BRD10, RNF217, HEATR1, PHC3, PRMT3, GPCPD1, RDX, TMEM245,
RPL19, RPS2, DCAF1, USO1, MYH9, EEF1D, EIF2S3, MAP2K2, UVRAG, AFTPH, OGDH, SCN9A, GART, OPA3, RC3H1, ADAM9, CERS6, CENPK, DNMT1, AXIN1, SLC25A21, SLC1A5, SOS1, MSH2, BLTP3A,
AKAP8, ZYG11B, GLYAT, TAX1BP1, DNAAF5, B3GALNT2, PPP4R3A, HNRNPF, CLN6, ZSCAN5A, RUBCN, RPN2, VIM, OCIAD1, NDUFS4, UBE2L3, ILF3, MARCHF6, UBAC2, AFG2A, CUL3, MCPH1, SMG7, ELOVL6, COMMD10,
PA2G4, ELAVL1, USP6NL, ATAD5, DHX30, MARK3, CHLSN, SRRM2, PARN, PTBP2, SMYD3, XPO4, RHOA, KDM2A, MSN, IGF2BP3, CUX1, SACK1A, FASTKD4, UBE3A, CNOT6, PRR14L, SSX2IP, NIPSNAP2, SSBP2,
TIAM2, ROCK2, NT5C3A, GGPS1, DENND5A, UCK2, EIF5AL1, IQGAP2, CLNS1A, SNX3, ASXL2, CMSS1, PUM1, WWC2, EDARADD, APBA2, USP32, DHCR7, SKAP2, IGF2BP1, KMT2A, CFAP36, GMPR, MITF, LBR,
UBE2K, RNF157, HERC1, SLC20A2, NUP210, MFSD8, TTC7B, DTNBP1, SNRNP70, GPATCH4, SIPA1L3, MYB, SLC39A11, ANKRD27, ECSIT, CMBL, YY1AP1, ERI3, RNASET2, BSG, SLC45A4, MRPS27, HIBADH
